Set: PFKP
Species: Homo sapiens
Database: Harmonizome dataset CM4AI KOLF21J CRISPRi Gene Perturbation Atlas
Description: phosphofructokinase, platelet. The PFKP gene encodes the platelet isoform of phosphofructokinase (PFK) (ATP:D-fructose-6-phosphate-1-phosphotransferase, EC 2.7.1.11). PFK catalyzes the irreversible conversion of fructose-6-phosphate to fructose-1,6-bisphosphate and is a key regulatory enzyme in glycolysis. The PFKP gene, which maps to chromosome 10p, is also expressed in fibroblasts. See also the muscle (PFKM; MIM 610681) and liver (PFKL; MIM 171860) isoforms of phosphofructokinase, which map to chromosomes 12q13 and 21q22, respectively. Vora (1981) [PubMed 6451249] determined that full tetrameric phophofructokinase enzyme expressed in platelets can be composed of subunits P4, P3L, and P2L2.[supplied by OMIM, Mar 2008] (NCBI Entrez Gene Database, 5214)
Set type: gene perturbation
Association: gene-gene perturbation associations by differential expression of gene A following perturbation of gene B
Measurement: gene expression by RNA-seq

Increased expression (227):
S100Z, TDRD10, TM4SF20, PTPN22, GPR37L1, BTNL2, C9orf152, PDZD9, WT1, ZAR1L, EXOC3L1, ROM1, TPTE, RGCC, NR1I3, LRRC61, SCN10A, NKX6-2, OIT3, DHRS9, DPRX, ADAM29, TYROBP, TMEM255A, GPR55,
AGTR1, FOXR1, OR6Y1, GJB1, MBD3L3, FRMD1, CELF3, CABP4, PEAR1, TEX13A, PDIA2, NDST4, PRODH2, RAX, PAX9, TBATA, GPAT2, BHMT2, RASSF3, ASGR2, FGF5, NR2F2, TMEM52B, HBM, GPR101,
MISP, UCN2, GIMAP4, SLC39A5, NCKAP1L, C3orf22, UMODL1, CD69, S100A3, MNX1, CARD18, PNMA6F, RD3, TFF2, PROX2, TRIM31, CYLC2, SRPK3, UGT2B4, SDR16C5, UGT2A1, CXCL13, PNLIPRP1, EXOC1L, H2BK1,
TRIM75, UBE2L5, PLAAT2, PMIS2, GMCL2, CCDC9B, MCHR1, WDR93, NPIPB8, OAS2, ATP13A4, PRB1, NCBP2L, PLVAP, TSSK4, MYT1L, GJA3, SLFN11, CCIN, KLHL33, CCR8, PDE1B, TLR6, ANXA13, OR8D4,
CLIP4, CLDN9, REG4, KLHL38, TMEM225, CALHM3, TCP11X2, KLK15, PALMD, EGR4, VAX2, SLC25A52, TTC16, CDRT15L2, SPRN, HSPB7, PRPH, FSHR, POTEF, ANKS4B, COL17A1, HELT, KLHL41, CYP1A1, SULT2A1,
ODF1, CAGE1, DRD5, MUC17, CSTA, CLDN34, LRTM2, GOLGA6D, SUPT20HL1, TEX19, CHRNA1, FUT6, HLA-DQA1, NXF2B, KCNA5, IL27, PASD1, IL25, TCN1, OR51I2, SEC61A2, GPR176, GOLGA8M, DKK1, CHRDL2,
EOMES, KCNA1, CCDC166, VCAM1, FGB, PLA2G12B, OR56B1, DEFA5, RERGL, LPO, PSMA8, CD80, RHAG, OR13G1, AKR7A3, F13B, DNAI7, MMS22L, CMTM8, ATRNL1, NUP98, ADGRA3, TIPARP, SLC7A1, LRRTM1,
CHRM5, ZNF518A, CEP126, RNASE4, MIER3, NHERF1, SREBF2, CASS4, CATSPERT, MMP16, ICAM2, ALG6, EMP1, ZNF3, TMTC1, TXNIP, KIAA1549, TBC1D22A, OTUD7A, PTPN1, THSD1, PRCP, TPRG1, ZNF625, ZDHHC17,
C6orf132, DKC1, ZDHHC9, POLR2K, WTAP, ZNF710, JMY, XPOT, VSIG10L, PPP1R26, LRSAM1, TRAF5, GALNT14, PRMT2IP, MON1B, IDE, RAMP3, SERPINI1, SPG21, PTRH2, ZDBF2, ZSCAN26, HELZ, TMEM51, CCDC78,
RSAD2, AQP5

Decreased expression (123):
TSHZ1 PARP3 ZNF835 SLC46A2 PFKP RYR3 GTPBP6 ECE2 TIE1 MYO16 TMEM215 IL17B IL22RA1 LYVE1 OLIG3 SP7 EVPL CTXND1 MYBPHL MINDY4B LY6L JAML ASB9 MYPN ARHGAP15
C7 CELA2A CFAP45 NPIPB9 AXDND1 RAB44 ARHGDIB GJA5 CD8A GH2 GRIN1 CAMK2B ZNF628 C22orf42 LMOD2 FBXO47 AGAP2 VMO1 ACSL5 SOHLH2 MYL6 CCDC34 KLF15 ZNF438 CERS3
ACMSD ZCCHC3 SNX33 CCDC137 LIPG DACT3 CELSR2 PTS GRM3 PPT2 TLE6 ACAN DNAJB7 ANKLE1 UBTD2 UBE2J1 NCSTN DNAAF19 DUSP6 NCAPH SLC9A8 CCDC69 NDUFAB1 U2SURP KMT5C
COX6A1 HTRA3 BIN1 ENO2 C5orf58 AK1 MAP2K7 CAT NDUFAF7 SETD6 RNPEP AGAP5 GTF3C2 PCDH19 TTC29 ECPAS PIGZ SIRT2 KARS1 LRRFIP2 AP3S1 TSPAN3 VPS26B RANGAP1 CSNK2A2
MED7 RAB20 FSCN1 ARHGAP18 MPDU1 NDUFS8 CERS1 ZNF239 CEP19 SOAT1 NAT10 HTATSF1 SLC25A20 WARS1 WDR62 FGF12 RXYLT1 CBX3 NUDT1 RALBP1 WNT3 OLFM2 UQCRB
